Gene set: CPC014 HCC515 6H-a-275-10.0
Species: Homo sapiens
Database: Enrichr library LINCS L1000 Chem Pert
Set type: genes differentially expressed after treatment with a drug or compound
Resource: https://clue.io/

Up-regulated or higher (34):
- ACAA2 (acetyl-CoA acyltransferase 2)
- ACO2 (aconitase 2)
- ADM (adrenomedullin)
- APOOL (apolipoprotein O like)
- ARHGEF6 (Rac/Cdc42 guanine nucleotide exchange factor 6)
- ASAP3 (ArfGAP with SH3 domain, ankyrin repeat and PH domain 3)
- ATP2A3 (ATPase sarcoplasmic/endoplasmic reticulum Ca2+ transporting 3)
- C5 (complement C5)
- C6orf120 (chromosome 6 open reading frame 120)
- CALU (calumenin)
- CASP10 (caspase 10)
- CEP57 (centrosomal protein 57)
- DPT (dermatopontin)
- DUSP7 (dual specificity phosphatase 7)
- FAM184A (family with sequence similarity 184 member A)
- FBP2 (fructose-bisphosphatase 2)
- G6PC2 (glucose-6-phosphatase catalytic subunit 2)
- H2BC8 (H2B clustered histone 8)
- HNF4A (hepatocyte nuclear factor 4 alpha)
- IFNA2 (interferon alpha 2)
- KIF5B (kinesin family member 5B)
- LINC00574 (long independently transcribed non-coding RNA 574)
- LOXL1 (lysyl oxidase like 1)
- MLLT11 (MLLT11 transcription factor 7 cofactor)
- NOX4 (NADPH oxidase 4)
- NR0B1 (nuclear receptor subfamily 0 group B member 1)
- NR0B2 (nuclear receptor subfamily 0 group B member 2)
- NUDT7 (nudix hydrolase 7)
- PKP3 (plakophilin 3)
- PTPRF (protein tyrosine phosphatase receptor type F)
- RETREG2 (reticulophagy regulator family member 2)
- SPACA9 (sperm acrosome associated 9)
- ZBTB35 (zinc finger and BTB domain containing 35)
- ZWILCH (zwilch kinetochore protein)

Down-regulated or lower (52):
- IRF5 (interferon regulatory factor 5)
- PRDX3 (peroxiredoxin 3)
- EFCAB11 (EF-hand calcium binding domain 11)
- KERA (keratocan)
- ZNHIT3 (zinc finger HIT-type containing 3)
- CALML4 (calmodulin like 4)
- ANKRA2 (ankyrin repeat family A member 2)
- AHNAK (AHNAK nucleoprotein)
- DUSP10 (dual specificity phosphatase 10)
- ALPG (alkaline phosphatase, germ cell)
- IL18RAP (interleukin 18 receptor accessory protein)
- XK (X-linked Kx blood group antigen, Kell and VPS13A binding protein)
- HUNK (hormonally up-regulated Neu-associated kinase)
- BCL2L1 (BCL2 like 1)
- BZW1 (basic leucine zipper and W2 domains 1)
- WASHC3 (WASH complex subunit 3)
- CREBBP (CREB binding lysine acetyltransferase)
- SLC19A4P (solute carrier family 19 member 4, pseudogene)
- ATG12 (autophagy related 12)
- COX7C (cytochrome c oxidase subunit 7C)
- CLIC4 (CLIC family member 4)
- IFT81 (intraflagellar transport 81)
- PPP6R1 (protein phosphatase 6 regulatory subunit 1)
- ZNF10 (zinc finger protein 10)
- NSUN6 (NOP2/Sun RNA methyltransferase 6)
- BTN3A3 (butyrophilin subfamily 3 member A3)
- ABCC6 (ATP binding cassette subfamily C member 6)
- NCR1 (natural cytotoxicity triggering receptor 1)
- NOVA2 (NOVA alternative splicing regulator 2)
- ATP9A (ATPase phospholipid transporting 9A)
- CPA2 (carboxypeptidase A2)
- ABI2 (abl interactor 2)
- APOA1 (apolipoprotein A1)
- PYY (peptide YY)
- TBPL1 (TATA-box binding protein like 1)
- SYNE2 (spectrin repeat containing nuclear envelope protein 2)
- HSD17B12 (hydroxysteroid 17-beta dehydrogenase 12)
- ABCC8 (ATP binding cassette subfamily C member 8)
- PRPF18 (pre-mRNA processing factor 18)
- EIF3B (eukaryotic translation initiation factor 3 subunit B)
- PPP1R12B (protein phosphatase 1 regulatory subunit 12B)
- DUT (deoxyuridine triphosphatase)
- MRM1 (mitochondrial rRNA methyltransferase 1)
- LDAH (lipid droplet associated hydrolase)
- DIMT1 (DIM1 rRNA methyltransferase and ribosome maturation factor)
- DDX31 (DEAD-box helicase 31)
- INTS9 (integrator complex subunit 9)
- EPAS1 (endothelial PAS domain protein 1)
- HUS1 (HUS1 checkpoint clamp component)
- ITIH4 (inter-alpha-trypsin inhibitor heavy chain 4)
- BLTP2 (bridge-like lipid transfer protein family member 2)
- TRMT13 (tRNA methyltransferase 13)
